Busulfan-9 mg/kg in Corn Oil-Rat-Liver-3d
Rattus norvegicus, Enrichr library DrugMatrix

Set type: genes differentially expressed in rat or human cells and tissues after a compound
Resource: https://ntp.niehs.nih.gov/drugmatrix/

Up-regulated or higher (301):
A2m, Aadac, Aadat, Acadm, Acox2, Acsl4, Amfr, Ang, Apcs, Apoa1, Apoa2, Apoa5, Araf, Arf4, Arg1, As3mt, Asgr1, Asgr2, Atp5mf, Atp5pb, Baat, Babam2, Bcap31, Bet1, Bri3,
Bzw1, C18h18orf32, C4bpb, C5h1orf50, C9, Calm2, Ccl22, Ccs, Cd302, Cd3d, Cd74, Cdo1, Cdv3l1, Cept1, Cfi, Churc1, Cideb, Cisd1, Cks1b, Cldn3, Clec4a3, Clic2, Clu, Commd5, Cops9,
Copz1, Cox14, Cox7b, Cp, Cpne3, Cpt1a, Cr1l, Csde1, Cstb, Ctsl, Cxcl1, Cyb5a, Cyp51, Ddx27, Dnajb9, Dpys, Dram2, Dusp11, Echs1, Eef1b2, Eef1e1, Egfr, Ehhadh, Eif2s1, Eif2s2,
Eif3h, Eif4a1, Eif4e, Emc3, Enpp2, Erlin1, Fabp7, Fam98a, Farsb, Fcf1, Fetub, Fgb, Fh, Fkbp11, Fmc1, Fmo1, Fmo3, Fmo5, Fndc3b, Ftcd, Fth1, Furin, Gabarap, Gc, Gch1,
Gchfr, Gk, Glul, Glyatl2, Gne, Gnmt, Gnpnat1, Grpel1, Gsta2, Gtf2h5, Gys2, Hacl1, Hadh, Hao2, Hdip1, Herpud1, Hnrnpk, Hprt1, Hsbp1, Hsd17b2, HSD3B, Hsd3b7, Hspa8, Icam1, Idi1,
Igfbp2, Il6st, Imp3, Ipo7, Itih3, Itih4, Itpa, Ivns1abp, Jade1, Klkb1, Kmt2b, Llph-ps1, Lman1, Lmbrd1, LOC679725, LOC690768, Lrpprc, Ltap1, Manf, Map2k5, Mat1a, Mbl1, Mgst1, Mrpl11, Mrpl17,
Mrpl18, Mrpl32, Mrpl41, Mrpl42, Mrpl43, Mrps14, Mrps16, Mrps24, Mtch2, Mtss1, Ndfip1, Ndufa5, Ndufb11, Ndufb7, Ndufb8, Nifk, Nit2, Nlrp6, Nob1, Npm1, Nsa2, Nsun2, Nupr1, Orm1, Pacc1,
Pah, Papss2, Pfdn1, Pfkfb1, Pigr, Pkp2, Plac8, Plau, Plbd2, Plrg1, Polr2i, Pon1, Popdc2, Ppp2r1b, Prkd3, Psma5, Psma6, Psmb2, Psmb3, Psme1, Puf60, Pum3, Pxmp2, Pxmp4, Pyroxd2,
Ran, Rbbp7, Rbis, Rbm39, Rcl1, Rdh16, Retreg1, Retsat, RGD1561181, RGD1565889, Rida, Rnaset2, Rnd2, Rnf128, Rnls, Rpl12, Rpl18, Rpl23, Rpl32, Rpl6, Rps10, Rps11, Rps15, Rps17, Rps19,
Rps20, Rps3a, Rps8, Rraga, Rsl1d1, RT1-Da, S100b, Sar1b, Sc5d, Scp2, Sds, Sec11a, Sec22b, Sec23b, Selenof, Selenoh, Selenop, Sephs2, Serp1, Serpina10, Serpina3c, Serpina3m, Serpina3n, Serpina7, Serpind1,
Sert1, Slc10a1, Slc25a30, Slc37a4, Slc38a3, Slco2b1, Smim26, Smim7, Smpdl3a, Snw1, Snx2, Son, Spcs3, Spp2, Stap2, Stat3, Sub1, SULT1C1, Sult1e1, Tars1, Tcp1, Tgoln2, Thada, Timm10, Timm17a,
Timm8a1, Tm4sf4, Tmem11, Tmem126a, Tmem50a, Tpt1, Trappc13, Tspan12, Txn1, Txnip, Tyrobp, Ube2b, Ubl4a, Ugp2, Uqcrh, Urah, Usp18, Usp38, Utp3, Uxt, Vdac2, Vdac3, Vps29, Washc3, Zc3h15-ps3,
Zfand6

Down-regulated or lower (299):
Abcb11, Abcb6, Abcc2, Abcc6, Acaa2, Acadl, Acads, Acly, Acsl1, Acsl3, Acta2, Acy1, Adamts1, Adh1c, Adi1, Adipor2, Adora3, Adtrp, Agpat2, Ahcy, Akr1a1, Akr1c14, Akr1d1, Akr7a3, Alas2,
Alb, Aldh3a2, Amacr, Apoc1, Apoe, Arap1, Arf5, Arhgef19, Asic3, Tat, Atf3, Atp5f1a, Atp5f1d, Atp5mc1, Atp5mc2, Atp5mc3, Avpr1a, Banf1, Bckdhb, Bkgd, Bmal1, Bsg, Btbd2, Btf3, Btg2,
C4bpa, Carhsp1, Cavin3, Cbs, Ccdc47, Cd14, Cdh1, Ces1c, Ces1e, CES5, Cisd3, Clec4f, Clpx, Comt, Cox5a, Cpb2, Creld2, Csrp1, Cth, Ctsc, Cxcl12, Cycs, Cyp1a2, Cyp2a2, Cyp2c22,
Cyp2c6, Cyp2e1, Cyp2f4, Cyp3a18, Cyp4f6, Cyp7a1, Dab2ip, Dapk1, Dcxr, Depp1, Dgat2, Dhtkd1, Diaph1, Dmgdh, Dnaaf9, Dnpep, Dohh, Dpyd, Dusp2, Dusp3, Ebpl, Echdc2, Eef2, Ei24, Eif4g2,
Eif5, Eln, Emc10, Ephx1, Ephx2, Fabp1, Fads1, Fads2, Fasn, Fbp1, Fbxw5, Fos, G0s2, G6pc1, Gadd45a, Gamt, Gars1, Gbe1, Gck, Gclc, Gclm, Ghdc, Gjb1, Gldc, Glod5,
Grhpr, Gstm1, Gsta3, Gstt3, Haao, Hadhb, Hhex, Hmga2, Hnrnpm, Hp, Hrg, Hsd17b10, Hsd17b6, Hspa5, Hspb3, Hspb8, Hspe1, Ier2, Inhbe, Insig2, Ip6k1, Jun, Katnbl1, Kcna2, Kdelr1, Khk,
Klf6, Pnp, Lage3, Lamp1, Lamp2, Lamtor1, Laptm4b, Lcat, Ldha, Ldhal1, Lhpp, LOC100125365, LOC120101643, LOC302085, LOC685548, Lypla1, Lyve1, Mal2, Maob, Mdh2, Me1, Mgat1, Mgat4b, Mif, Mpnd,
Mpst, Mrfap1, Mrps5, Mrps7, Msmo1, Mvd, Mxd4, Myd88, Napa, Ninj1, Nipsnap1, Nlgn2, Nqo1, Nr1h3, Nsdhl, Osgin1, P4hb, Pabir1, Parp16, Pck1, Pdia3, Pdia4, Pecr, Pemt, Perp,
Pex5, Pgap6, Pgk1, Pgrmc1, Pgrmc2, Phb2, Phlda3, Pitpnb, Pkdcc, Pkig, Pmvk, Pnrc1, Ppa1, Ppp1r3c, Prdx1, Prodh2, Prph, Psma1, Psma2, Psma4, Psmg1, Pttg1ip, Rack1, Rai14, Rbm8a,
Rbp1, Rcbtb2, RGD1565157, Rnase4, Rpl10, Rpl10a, Rpsa, Rrp7a, Samm50, Scarb1, Sccpdh, Sdf2l1, Sdhb, Serf2, Serpini2, Shmt2, Sigmar1, Slc19a2, Slc22a18, Slc22a7, Slc25a25, Slc27a2, Slc38a2, Slpi, Smpd1,
Sod1, Sod2, Sparc, Spon2, Sptbn1, Srd5a1, Srsf5, St3gal6, Stac3, Stard10, Stmn1, Suclg1, Sult1a1, Sult2a1, Sumo3, Swi5, Tagln2, Tent2, Tfrc, Tgm2, Tln2, Tmbim6, Tmed9, Tmem14c, Tmem150a,
Tmem176a, Tmem205, Tmem53, Tmem97, Tprg1l, Tsc22d1, Tsen34, Tsku, Tst, Ttc13, Ttn, Tubb4b, Txndc15, Ubl3, Ubqln1, Ugt2b15, Upb1, Uqcrc2, Vps51, Vtn, Wdr83os, Zfp36l1, Znrf1
